Silenced gene: HMGB2
Species: Homo sapiens
Database: CM4AI KOLF21J CRISPRi Gene Perturbation Atlas, Harmonizome

Up-regulated genes (209):
ABCA6, ACKR1, ACTL10, ADCYAP1, ADGRE3, AGAP2, ALDH3A1, ANGPTL8, ANKRD18B, ANXA1, APLN, AQP1, AQP10, ASB12, ASH1L, AZGP1, BAHCC1, BANF2, BTNL2, C19orf44, C2orf72, C3AR1, CACNG1, CALHM5, CALR3,
CAMK2B, CAPZB, CARD16, CASQ2, CBLIF, CBS, CD52, CLEC12A, CLEC4D, COXFA4L3, CRX, CST11, CTAGE15, CTAGE4, CTSK, CXCL16, CYP26B1, DBH, DDIT3, DLG2, DLK2, EEF1E1, EIF3B, ELFN1, ENO1,
EPOR, EPS8, FABP12, FASTKD4, FBXO42, FCMR, FGF10, FMO3, FMR1NB, FOXD1, FRMPD2, GATA4, GCM2, GEMIN8, GGTA1, GLB1L, GOLGA7B, GOLGA8T, GP1BB, GPR26, GPR55, GPR87, GPX5, HBZ, HMMR,
HOATZ, IGBP1C, IL17D, IL4I1, INHBB, ISL1, ITGAM, KCNS3, LHX1, LIAS, LIMCH1, LORICRIN, LRCOL1, LRRN4CL, LY6H, LYRM1, LYVE1, MAEL, MAGEB1, MAGEB2, MAGEB3, MEP1B, MICOS10, MIP, MLH1,
MLN, MLPH, MMP23B, MRGPRX3, MS4A12, MSX1, MUC20, MUC5B, MYBPC3, MYL5, MYPN, NAT16, NDRG3, NGB, NIT2, NR1I3, NUP62, NXPH3, ODF1, OPA3, OR1B1, OR2L2, OR3A1, OR5B2, OR6F1,
OR6N1, OR9H1, P2RX3, PAX2, PAX6, PAX9, PCDH8, PCDHA2, PCDHB13, PCDHGA3, PFDN5, PFN4, PIAS2, PLCZ1, PLEKHG7, PLPP4, PNLIPRP2, PNMA5, POMC, POTEJ, PRM1, PRSS33, PRSS37, PRSS38, PSCA,
PTH1R, RBMXL3, RHEX, RNF113B, RNF151, RSPO3, RTP3, SARAF, SAT2, SCGN, SCPPPQ1, SDR16C5, SDR42E1, SERPINB5, SERTM1, SGCA, SHCBP1, SHLD3, SHOX2, SIX6, SLC17A6, SLC18A1, SLC25A34, SLC26A4, SLC35G5,
SLC36A3, SLC6A3, SMIM24, SNX19, SPINK14, SPMIP1, STIM2, SULT1B1, TCN1, TGM6, TIPE2, TMED6, TMEM52B, TMEM94, TMOD4, TMPRSS12, TMTC4, TNFRSF13B, TNFSF15, TNNC1, TPSAB1, TRANK1, TRIM49B, TRNAU1AP, TTC22,
TXNDC12, VCX, VSIR, XK, XKR3, YPEL4, ZEB1, ZNF668, ZNF843
